Set: BF-94-GX05_0.1uM
Species: Homo sapiens
Database: Harmonizome dataset NIBR DRUG-seq U2OS MoA Box Gene Expression Profiles
Description: Dose=0.1uM (Novartis)
Set type: drug perturbation
Association: gene-drug perturbation associations by differential expression of gene following drug perturbation
Measurement: gene expression by RNA-seq

Increased expression (9):
TMEM258, FAU, TRMT112, NME1, PSMB3, RPL7A, LGALS1, POLR2L, NDUFS5

Decreased expression (4):
- NFKBIA (NFKB inhibitor alpha)
- RPL11 (ribosomal protein L11)
- LRRC37B (leucine rich repeat containing 37B)
- MED13 (mediator complex subunit 13)
